Gene list: Cabozantinib (S-malate)_AsPC-1
Species: Homo sapiens
Database: Harmonizome dataset Tahoe Therapeutics Tahoe 100M Perturbation Atlas
Description: Cabozantinib (S-malate) perturbation in AsPC-1 cell line (Tahoe Therapeutics)
Set type: drug perturbation
Association: gene-drug perturbation associations by differential expression of gene following drug perturbation
Measurement: gene expression by RNA-seq

Increased expression (100):
- LMTK2 (lemur tail kinase 2)
- IGFBP3 (insulin like growth factor binding protein 3)
- PLEC (plectin)
- SMAD3 (SMAD family member 3)
- PTMA (prothymosin alpha)
- AKAP12 (A-kinase anchoring protein 12)
- SRRM2 (serine/arginine repetitive matrix 2)
- SQSTM1 (sequestosome 1)
- ACTG1 (actin gamma 1)
- TMSB10 (thymosin beta 10)
- LOC112694756 (uncharaterized LOC112694756)
- FNDC3B (fibronectin type III domain containing 3B)
- EIF1 (eukaryotic translation initiation factor 1)
- PRELID2 (PRELI domain containing 2)
- PTPRR (protein tyrosine phosphatase receptor type R)
- EPS8 (EGFR pathway substrate 8, signaling adaptor)
- KRT18 (keratin 18)
- KRT8 (keratin 8)
- HSPA8 (heat shock protein family A (Hsp70) member 8)
- PGK1 (phosphoglycerate kinase 1)
- SPTBN1 (spectrin beta, non-erythrocytic 1)
- DSCAM (DS cell adhesion molecule)
- MYH9 (myosin heavy chain 9)
- BAIAP2L1 (BAR/IMD domain containing adaptor protein 2 like 1)
- ITGB8 (integrin subunit beta 8)
- OGA (O-GlcNAcase)
- EGFR (epidermal growth factor receptor)
- EZR (ezrin)
- HNRNPU (heterogeneous nuclear ribonucleoprotein U)
- YWHAZ (tyrosine 3-monooxygenase/tryptophan 5-monooxygenase activation protein zeta)
- PPP2R2A (protein phosphatase 2 regulatory subunit Balpha)
- TUFT1 (tuftelin 1)
- VCAN (versican)
- PLA2R1 (phospholipase A2 receptor 1)
- LMO7 (LIM domain 7)
- TPT1 (tumor protein, translationally-controlled 1)
- PTK2 (protein tyrosine kinase 2)
- ANXA11 (annexin A11)
- ZEB1 (zinc finger E-box binding homeobox 1)
- AHNAK (AHNAK nucleoprotein)
- B2M (beta-2-microglobulin)
- ARPC1A (actin related protein 2/3 complex subunit 1A)
- RBM39 (RNA binding motif protein 39)
- H1-0 (H1.0 linker histone)
- TRRAP (transformation/transcription domain associated protein)
- HNRNPA2B1 (heterogeneous nuclear ribonucleoprotein A2/B1)
- SLC20A1 (solute carrier family 20 member 1)
- NCOA3 (nuclear receptor coactivator 3)
- RAD21 (RAD21 cohesin complex component)
- DST (dystonin)
- ANKRD11 (ankyrin repeat domain 11)
- NACA (nascent polypeptide associated complex subunit alpha)
- RPL11 (ribosomal protein L11)
- PDE4D (phosphodiesterase 4D)
- SERPINE2 (serpin family E member 2)
- ARHGAP42 (Rho GTPase activating protein 42)
- HNRNPA1 (heterogeneous nuclear ribonucleoprotein A1)
- MED13L (mediator complex subunit 13L)
- ITGB1 (integrin subunit beta 1)
- UBR5 (ubiquitin protein ligase E3 component n-recognin 5)
- CD55 (CD55 molecule (Cromer blood group))
- EEF1A1 (eukaryotic translation elongation factor 1 alpha 1)
- PON2 (paraoxonase 2)
- PPP1R15A (protein phosphatase 1 regulatory subunit 15A)
- JMJD1C (jumonji domain containing 1C)
- RNF145 (ring finger protein 145)
- PDLIM5 (PDZ and LIM domain 5)
- ARHGAP26 (Rho GTPase activating protein 26)
- RPL8 (ribosomal protein L8)
- NCOR2 (nuclear receptor corepressor 2)
- AHNAK2 (AHNAK nucleoprotein 2)
- PRRC2C (proline rich coiled-coil 2C)
- SLTM (SAFB like transcription modulator)
- RPS3 (ribosomal protein S3)
- TOP1 (DNA topoisomerase I)
- KMT2E (lysine methyltransferase 2E (inactive))
- RPL35A (ribosomal protein L35a)
- CPNE8 (copine 8)
- FHL2 (four and a half LIM domains 2)
- EIF3H (eukaryotic translation initiation factor 3 subunit H)
- AKAP9 (A-kinase anchoring protein 9)
- ELF3 (E74 like ETS transcription factor 3)
- RABGAP1L (RAB GTPase activating protein 1 like)
- OPTN (optineurin)
- EEPD1 (endonuclease/exonuclease/phosphatase family domain containing 1)
- DIAPH1 (diaphanous related formin 1)
- CTNNA1 (catenin alpha 1)
- LY6E (lymphocyte antigen 6 family member E)
- RNF213 (ring finger protein 213)
- TMSB4X (thymosin beta 4 X-linked)
- NCOA2 (nuclear receptor coactivator 2)
- RBM33 (RNA binding motif protein 33)
- MPRIP (myosin phosphatase Rho interacting protein)
- GULP1 (GULP PTB domain containing engulfment adaptor 1)
- EIF3A (eukaryotic translation initiation factor 3 subunit A)
- MTUS1 (microtubule associated scaffold protein 1)
- RPL26 (ribosomal protein L26)
- RPS20 (ribosomal protein S20)
- CYP3A5 (cytochrome P450 family 3 subfamily A member 5)
- B4GALT5 (beta-1,4-galactosyltransferase 5)

Decreased expression (100):
NDRG1, ITGA2, SACK1A, DHRS9, MUC17, F3, UBA6, POTEF, ARPC1B, FLNB, VIM, ERRFI1, ZFP36L1, KLK10, CALM2, ITGA6, MBOAT2, PHLDA1, TSC22D2, GBE1, TXNRD1, MAP4K4, FERMT1, RASAL2, GAPDH,
SLC35F3, CLMP, ATP2B4, ASAP2, SLC38A2, ARF4, LAMC2, TPM4, DCBLD2, MARK3, DKK1, BLZF1, PARD3, MSN, RAPH1, SH3BGRL3, ARHGAP5, S100A11, LAMA4, NPSR1, RTN4, PARD6B, FUT8, CD44, GRB10,
SERPINB1, PLEK2, ARL6IP1, ESYT2, RABGEF1, RAB7A, BNIP3L, MAP3K20, OSMR, TUBA1B, HMGA2, VEZT, FGD6, ZSWIM6, HERC4, BMP6, ABL2, PNRC1, ABTB3, PERP, HSP90AA1, KDM7A, SAMD9, CAPZA1, VDAC1,
PICALM, TXNIP, ENO1, UGP2, WDR45B, AGPAT4, PELI1, TGFA, DSC3, APBB2, RALGPS2, ATG16L1, MCL1, GORASP2, CALU, TMEM165, CCDC88A, BMAL2, DENND2C, ETS1, CAP1, HSPH1, MXD1, ELL2, IL6ST
